Organism: Homo sapiens
Source: Enrichr library RNAseq Automatic GEO Signatures Human
Set type: genes differentially expressed between conditions of a GEO RNA-seq study

Up-regulated or higher (250):
ABCC10, ACSS1, ADIRF, ADRA1B, AGPAT3, AIM2, ANTXR2, ANXA11, AOC1, ARAP3, AREG, ARHGAP27, ARHGDIB, ARHGEF1, ARHGEF2, ARL14EPL, ARL4D, B3GNT3, B4GALNT3, BAG3, BAIAP2, BARX2, BATF2, BCAR3, BCL2L1,
BHLHE41, BLOC1S1, BTG1, C11orf68, C19orf33, C1orf116, C1orf226, CAMK2N1, CAPN2, CAPN8, CARD10, CARD11, CAVIN3, CCNJL, CD163L1, CD22, CD58, CD63, CD93, CHST10, CHST3, CMTM7, CNN3, COL8A1, CPM,
CRYBG2, CSAD, CSRP1, CX3CL1, CYP1A1, DLK2, DMTN, DNAJB1, DNTTIP1, DTX3, DUSP6, ECI2, ECM1, EHD2, ELK3, EMILIN2, EMP1, EMP3, EPHA2, EPHX4, ESAM, F2RL1, FAM110C, FAM3C, FAM43A,
FBXO36P1, FGD2, FHL2, FOSL1, FOXC1, FOXD2, FOXJ1, GAGE2A, GALNT5, GALNT6, GFAP, GLUD1, GMPR, GPA33, GPCPD1, GPER1, GPR35, GPRC5A, GPSM3, GRK5, GSDME, GSN, HMGA1, HMGA2, HNF4G,
HOPX, ICAM2, IFI27, IGFBP6, IGFBP7, IL18, IL20RB, IL4R, INPP1, IRAK4, ITGA7, ITPRIPL2, KAZALD1, KCNF1, KCNK5, KCTD5, KHDRBS3, KLF2, KLK6, KMT5A, KRT15, KRT16P1, KRT16P2, KRT16P3, KRT16P6,
KRT18, KRT81, KRT86, KRT8P14, LCK, LMNA, LOXL1, LRRC8A, LURAP1L, MAG, MANSC1, MAPKAPK3, MBD1, MCF2L, ME3, MIDN, MLPH, MMP17, MRPS10, MUC13, MYADM, MYBPH, MYEOV, MYG1, NCALD,
NOS3, NRROS, NT5DC3, NT5E, NXN, OAS2, OCIAD2, PAEP, PARVA, PC, PCED1B, PFDN2, PHLDA1, PHLDA2, PITPNC1, PLEKHA6, PPL, PPP1R14C, PPP1R15A, PRDM8, PRKAB1, PRKAG1, PRR5L, PRSS22, PSG9,
PSTPIP2, PXN, PYGB, RAB38, RAMP1, RBPMS, RDH5, RGCC, RGS3, RHOC, RINL, RIPK4, RNF10, RP11-644F5.10, RP4-742C19.12, RP5-1063M23.3, RPS6KA1, RTP4, S100A16, S100A5, SACK1A, SBK3, SERPINB1, SERPINB5, SERPINB6,
SERPINE1, SFSWAP, SH3BGRL3, SH3KBP1, SLC20A1, SLC35B3, SMAGP, SMIM29, SMIM5, SNHG32, SNX25, SOD3, SOX21, SOX9, SPARC, SPRYD3, STAMBPL1, STK17A, STK24, SUOX, SYTL5, TACSTD2, TDRP, TEF, TGFB1I1,
THEM5, THNSL2, TIE1, TM4SF1, TMBIM4, TMC5, TMCC3, TMEM116, TMEM139, TMT1B, TNFRSF12A, TNS2, TRAFD1, TRIM29, TRIOBP, UPP1, USP21, VPS37B, VSIG10, VSNL1, VSX1, WNT7A, WNT9A, ZFYVE28, ZNF697

Down-regulated or lower (250):
AC005281.1, AC010980.2, AC011043.1, ACKR3, ACVR1B, ADAM28, ADGRB2, ADGRL3, AHCYL2, AKAP19, ALOX15, ALPG, ANO5, ANOS1, ANXA6, APCDD1, APLP1, APOOP2, ARHGEF17, ATOH8, B4GALNT1, BCL2A1, BCL2L11, BEND3, BMP3,
C3, CACNA1H, CACNB4, CAMK1D, CAPN13, CBX2, CCL20, CCL28, CD74, CDH11, CELF5, CFB, CH507-9B2.1, CHST9, CIITA, CILP2, CIPC, CLEC7A, CLMB, CLTCL1, COCH, COG8, COL7A1, COL9A2, CP,
CPE, CRACR2A, CTSC, CXCL1, CXCL2, CXCL3, CXCL8, CXCR4, CYB5R2, CYP4X1, DCLK1, DDHD2, DLX4, DMBX1, DNAH5, DNM1, DOCK4, DRAM1, DSE, DTX4, DYNLL2, EBI3, EHF, ENAH, EPHB2,
ERLIN2, EXOC3L4, FAM117B, FAM133A, FAM171A2, FAM171B, FGFR4, FKBP9, FN1, FOXN3, FTO, G6PD, GALNS, GCGR, GFPT2, GJB2, GLB1L2, GLP2R, GNAO1, GNG2, GPAM, GPNMB, GRIN1, GXYLT2, HLA-DMA,
HLA-DMB, HLA-DRA, HLA-DRB1, HS2ST1, HSD17B4, ICOSLG, ID2, IFNAR2, IFNGR1, IKBKE, IL6, ITGAV, JAG2, KCNN3, KCTD15, KIF26A, KIF5C, KLRC2, KREMEN1, KSR1, KYNU, LAMP3, LCN2, LPCAT1, LRFN1,
LRRN1, LY6D, LYNX1, LYPD6, LYPD6B, MAF, MAN1A1, MAN2B2, MAP3K8, MAPK9, MATN2, MCOLN2, MEGF6, MEGF8, MGAT5, MMP13, MUC5B, MUSK, MYH10, MYO1D, NCK2, NDRG4, NDUFB4P11, NFE2L3, NFKBIA,
NIPA1, NLGN2, NOL4L, NRCAM, NUBPL, NUDT21, NXPH4, OGFRL1, OR51B4, PAK6, PARVB, PBX1, PCDHA3, PCDHA4, PCDHB11, PCDHB12, PCDHB15, PCDHB17P, PCDHB2, PCDHB6, PCDHGA11, PCYOX1L, PDIA3, PDZK1IP1, PIAS2,
PIK3R3, PKP4, PLCL2, PLEKHG1, PLXND1, PNKD, PODXL, POU3F2, PPARGC1B, PRLR, PRRT3, PTX3, RAB11FIP3, RAVER2, RNF145, RPLP0P2, RTN4RL2, SAA1, SAA2, SCARB1, SCPEP1, SEMA5B, SGK1, SGPP2, SHISAL1,
SI, SIDT1, SKIL, SLC2A6, SLC39A6, SLC43A3, SLPI, SMAD6, SNX24, SORD, SPATA31C2, SPNS2, SPTLC2, SRD5A1, ST13, SUMF1, SUSD2, SYNGR1, SYNPO, TBL1XR1, TCFL5, TCTN3, TENM1, TFRC, TH,
TLE2, TMEM132A, TMEM171, TMEM67, TNFAIP2, TNFAIP3, TNIP1, TNIP3, TRABD2A, TXNDC16, TYRO3, UBD, UBTD2, UNC13B, VCX3A, VCX3B, WNK2, WWOX, XDH, ZC3H12A, ZFYVE9, ZNF286A, ZNF385A, ZNF595, ZNF704

Gene list: Exploring Fxr1 H358 Using GSE101754 1
Study: GSE101754
